# Atac-Seq Vivo Immune Zika GSE123541 2

Organism: Homo sapiens
Source: Enrichr library RNAseq Automatic GEO Signatures Human
Set type: genes differentially expressed between conditions of a GEO RNA-seq study

Up-regulated or higher (250):
ABCA2 ABCB1 ABLIM1 ADGRG1 ADGRG5 AKAP19 ANKRD30BL ANO9 APBB1 AQP3 ARL4C AUTS2 BACH2 BANK1 BCL11B BCL2 BIN1 BIRC3 BLK BTLA C12orf75 C1orf21 CARD11 CAVIN2 CBX7
CCDC102A CCL5 CCR7 CD2 CD22 CD24 CD247 CD27 CD3D CD3E CD3G CD40LG CD6 CD7 CD79A CD79B CD8A CD8B CD96 CDC25B CEP78 CHTF18 CLC CLDN5 CLEC2D
CLIC3 CLUHP3 COL18A1 COL6A2 CST7 CTD-3088G3.8 CTDSPL CTSW CXCR1 CXCR2 DEFA3 DMTN DYRK2 EEIG1 EOMES ETS1 EVL F2R FCER2 FCGR3A FCGR3B FCMR FCRL1 FCRL5 FGFBP2
GATA2 GATA3 GCSAM GLCCI1 GNAZ GNLY GOLGA8A GOLGA8B GP1BB GP9 GPR174 GRAP2 GZMA GZMB GZMH GZMK GZMM H2AC6 HDC HIP1R HOPX IGHA1 IGHD IGHG2 IGHG3
IGHG4 IGHM IGHV3-23 IGKC IGKV1-5 IGKV3-20 IGLC1 IGLC2 IGLC3 IGLL5 IGLV2-14 IKZF3 IL18RAP IL24 IL2RB IL2RG IL32 IL7R INPP4B ISG20 ITGA2B ITK ITM2A JADE2 JAKMIP1
KLF12 KLRB1 KLRC1 KLRC4-KLRK1 KLRF1 KLRG1 KLRK1 LAT LBH LCK LDLRAP1 LEF1 LGALS9B LIG1 LIME1 LLGL2 LSR LTB LTBP3 LY9 MAL MATK MLLT6 MMD MPIG6B
MS4A1 MS4A3 MTURN MYBL1 MYC MYL9 NCK2 NCR3 NELL2 NFATC2 NKG7 NLRC3 OPTN P2RX5 P2RY10 PALM2AKAP2 PAX5 PBXIP1 PCED1B PDZD4 PF4 PGGHG PIM2 PLCG1 PPBP
PPP3CC PRDM1 PRF1 PRKAR2B PRKCH PRR5 PRR5L PTGDR PTGDS PTPN4 PTPRCAP PYHIN1 RAB27B RALGDS RALGPS2 RASGRP1 RHOH RORA RP4-583P15.14 RUNX3 S1PR1 S1PR5 SAMD3 SBK1 SEL1L3
SEPTIN1 SEPTIN5 SH2D1A SH2D1B SH3BGRL2 SKAP1 SLAMF6 SLC38A1 SPARC SPOCK2 SPON2 STAT4 STK17A SYNE2 TBC1D10C TBX21 TC2N TCF7 TCN1 TESPA1 TGFBR3 THEM4 TLE1 TNFRSF13C TNFRSF18
TNFRSF25 TNFRSF4 TNIK TNRC6C TOX TPD52 TRAC TRAF5 TRAT1 TRBC1 TRBC2 TRBV2 TRDC TRGC1 TRGC2 TRIB2 TUBB1 TXK UBASH3A VPREB3 YPEL1 ZAP70 ZFPM1 ZNF683 ZSCAN18

Down-regulated or lower (250):
S100A10, MYD88, CD68, ARSD, ACER3, SCARB2, CHP1, ZNF185, TIAM1, DENND10, CYRIA, LILRA2, SLC36A4, SULF2, CD300LB, LILRB4, OSCAR, FLVCR2, NFAM1, SLC43A3, SPTLC2, PLXDC2, ENC1, SIGLEC9, BCL2L13,
LY86, NRG1, KIF13A, EVI5, ENTPD1, CLEC12A, S1PR3, CLEC4D, C9orf72, DUSP3, TGFBI, SLC24A4, LYZ, DPYD, PLBD1, CLEC7A, GLIPR2, DPYSL2, SPIDR, KCNE3, NOD2, RASSF4, IFNGR2, FCGR1A, CLEC4A,
DUSP6, IFNGR1, GM2A, TIMP2, CTSH, KDM1B, MGST1, LILRB2, SCIMP, RNASE2, CYFIP1, MS4A6A, GASK1B, NAGA, LAT2, IRAK3, CHST15, FBP1, CTD-2192J16.22, FBN2, GLRX, CTSA, SULT1A1, RBP7, CDA,
LDLRAD3, FGD6, CD300C, EPB41L3, UBXN11, NSF, WDFY2, CD300E, MCEMP1, GORASP1, F5, LPAR1, CSTA, SORT1, SLC2A9, CRYBG3, EDEM2, GPAT3, CD86, USP3, NCEH1, MPEG1, INSR, ARL8B, AP1S2,
ETV6, LGALS9, ROGDI, CPM, RIN2, TMEM167A, ICAM1, TK2, RASGRP4, IDH1, LILRB3, ASGR2, CLMN, IGSF6, SESTD1, ANXA2, GRN, FKBP15, LRMDA, CDC42EP3, SERPINB8, FCAR, CPNE8, FUCA2, SIRPB1,
AC013461.1, SCPEP1, GLMP, IRF5, PGD, TLR5, ASRGL1, CAPG, ALDH3A2, FXYD6, RNF135, HM13, FUCA1, PTPRE, COMMD9, TICAM2, SHTN1, METTL9, MTMR11, GNS, GAS7, TNS3, CTSB, LGALS3, IFI30,
MILR1, ATP6V1B2, BST1, CD163, CD33, RCBTB2, SASH1, UBE2E2, SIGLEC14, NIBAN2, HNMT, ANXA5, VSTM1, CREB5, SLC7A7, CCDC149, BCKDK, PADI2, FCN1, ATP6V1A, NCSTN, WARS1, SPECC1, ATP6V0A1, ADAP2,
TBC1D2, TLR4, ZNF385A, SYK, CTNNA1, EMILIN2, CD36, SQOR, ATG7, CKAP4, PAK1, VNN1, RBM47, CD101, MTARC1, SEMA4A, TBXAS1, MGST2, ADAM9, GLIPR1, TLR2, P2RY13, CEP170, PLA2G7, VCAN,
ACSS2, SIRPA, HRH2, HEXB, RASSF2, MYCL, C19orf38, CSF2RA, TCN2, RNASE6, TNFSF13, ADA2, SIRPB2, TMEM144, SLC8A1, PPT1, CD1D, PADI4, NLRP3, PLP2, SLITRK4, AOAH, MLKL, FGD4, CASP1,
RP11-497H16.7, GLTP, ARHGAP31, RAB3D, RTN3, CCDC88A, DMXL2, CEBPG, WDFY3, CYBB, IL10RB, QPCT, LILRA1, ACP3, IL1RN, NAIP, GLB1, MICU1, APLP2, CD302, OAF, MEGF9, HPSE, DSE, BLVRA

Study: GSE123541
